Organism: Homo sapiens
Source: Harmonizome dataset Tahoe Therapeutics Tahoe 100M Perturbation Atlas
Set type: drug perturbation
Association: gene-drug perturbation associations by differential expression of gene following drug perturbation
Measurement: gene expression by RNA-seq

Increased expression (100):
PABPC1 KRT8 KRT18 SEMA3B EEF2 ANXA2 SLC2A1 DCBLD2 PTPRN2 PLEC EZR LOC112694756 BCL2L1 PPP1R15A FAT1 NFAT5 PTMA PPDPF FLNA ACTN4 ATP1A4 MGAT5 AGAP1 EGR1 MYH9
FTH1 TMSB4X HNRNPA1 HSP90AB1 B2M MED15 ELF3 HUWE1 NDRG1 CTNNB1 RALY NCEH1 SF3B1 SNX9 BHLHE40 PKM YWHAZ MACC1 SPTBN1 CALR VEGFA RAD23B GPRC5A SLC2A3 UBE2H
CLIP2 IGF2BP2 CSNK1A1 RAB7A MYOF TINAGL1 FNDC3B AMOTL2 ANXA11 H1-0 JUP SRRM2 HSPA9 PMEPA1 SET NONO CTNND1 TNIP1 PERP APLP2 APP DSPP SQSTM1 MYO5B HSPA8
USP9X MKI67 NCOR2 FUS KMT2C SERPINE2 ADAM19 TRIO DDX3X LENG8 ANKRD11 EIF1 EPS8 LOC102724023 CTSA ABTB2 CEMIP SHB OXSR1 ESYT2 MYH14 PLK2 POTEF ITGA6 PUM1

Decreased expression (100):
- HSPA5 (heat shock protein family A (Hsp70) member 5)
- RPS6 (ribosomal protein S6)
- TMSB10 (thymosin beta 10)
- RPS2 (ribosomal protein S2)
- RPLP1 (ribosomal protein lateral stalk subunit P1)
- IER3 (immediate early response 3)
- PNISR (PNN interacting serine and arginine rich protein)
- RPLP2 (ribosomal protein lateral stalk subunit P2)
- STAT1 (signal transducer and activator of transcription 1)
- HMGB1 (high mobility group box 1)
- CD55 (CD55 molecule (Cromer blood group))
- TPT1 (tumor protein, translationally-controlled 1)
- RPL32 (ribosomal protein L32)
- RPS19 (ribosomal protein S19)
- RPL28 (ribosomal protein L28)
- RPL12 (ribosomal protein L12)
- RPS5 (ribosomal protein S5)
- APBB2 (amyloid beta precursor protein binding family B member 2)
- RPL35A (ribosomal protein L35a)
- PDE4D (phosphodiesterase 4D)
- RPL19 (ribosomal protein L19)
- SEPTIN7 (septin 7)
- PARP14 (poly(ADP-ribose) polymerase family member 14)
- EIF2A (eukaryotic translation initiation factor 2A)
- ZFAND3 (zinc finger AN1-type containing 3)
- RPS24 (ribosomal protein S24)
- DACH1 (dachshund family transcription factor 1)
- ANK3 (ankyrin 3)
- DEK (DEK proto-oncogene)
- RIGI (RNA sensor RIG-I)
- ATP5F1E (ATP synthase F1 subunit epsilon)
- VIM (vimentin)
- RPS11 (ribosomal protein S11)
- RPL23A (ribosomal protein L23a)
- RPL7 (ribosomal protein L7)
- NEMF (nuclear export mediator factor)
- MBD5 (methyl-CpG binding domain protein 5)
- ZRANB2 (zinc finger RANBP2-type containing 2)
- RPS15 (ribosomal protein S15)
- ANKRD12 (ankyrin repeat domain 12)
- USP3 (ubiquitin specific peptidase 3)
- ZBTB20 (zinc finger and BTB domain containing 20)
- MAP4K5 (mitogen-activated protein kinase kinase kinase kinase 5)
- FUT8 (fucosyltransferase 8)
- FAM76B (family with sequence similarity 76 member B)
- MINDY2 (MINDY lysine 48 deubiquitinase 2)
- NFE2L2 (NFE2 like bZIP transcription factor 2)
- RPL9 (ribosomal protein L9)
- PLCB1 (phospholipase C beta 1)
- RPL36 (ribosomal protein L36)
- STAU1 (staufen double-stranded RNA binding protein 1)
- IFIH1 (interferon induced with helicase C domain 1)
- TSC22D2 (TSC22 domain family member 2)
- RNF149 (ring finger protein 149)
- RPL38 (ribosomal protein L38)
- CSNK1G3 (casein kinase 1 gamma 3)
- RPS25 (ribosomal protein S25)
- FNDC3A (fibronectin type III domain containing 3A)
- ELF2 (E74 like ETS transcription factor 2)
- H1-4 (H1.4 linker histone, cluster member)
- RPL14 (ribosomal protein L14)
- NHSL1 (NHS like 1)
- HSPE1 (heat shock protein family E (Hsp10) member 1)
- MAGI3 (membrane associated guanylate kinase, WW and PDZ domain containing 3)
- HBP1 (HMG-box transcription factor 1)
- MAPKAP1 (MAPK associated protein 1)
- SOS1 (SOS Ras/Rac guanine nucleotide exchange factor 1)
- RNF13 (ring finger protein 13)
- RPL31 (ribosomal protein L31)
- SCLT1 (sodium channel and clathrin linker 1)
- U2SURP (U2 snRNP associated SURP domain containing)
- FBXW11 (F-box and WD repeat domain containing 11)
- SELENOT (selenoprotein T)
- SAMD12 (sterile alpha motif domain containing 12)
- MX2 (MX dynamin like GTPase 2)
- LCORL (ligand dependent nuclear receptor corepressor like)
- HIBCH (3-hydroxyisobutyryl-CoA hydrolase)
- ZC3H13 (zinc finger CCCH-type containing 13)
- HIVEP3 (HIVEP zinc finger 3)
- MYO9A (myosin IXA)
- NALF1 (NALCN channel auxiliary factor 1)
- CCDC91 (coiled-coil domain containing 91)
- RPL4 (ribosomal protein L4)
- NKTR (natural killer cell triggering receptor)
- ARID4A (AT-rich interaction domain 4A)
- ROBO2 (roundabout guidance receptor 2)
- SERPINB1 (serpin family B member 1)
- SSR4 (signal sequence receptor subunit 4)
- AP3B1 (adaptor related protein complex 3 subunit beta 1)
- GPSM2 (G protein signaling modulator 2)
- RPS6KC1 (ribosomal protein S6 kinase C1)
- BTBD9 (BTB domain containing 9)
- CENPF (centromere protein F)
- NPM1 (nucleophosmin 1)
- PNRC1 (proline rich nuclear receptor coactivator 1)
- GPHN (gephyrin)
- RPAP2 (RNA polymerase II associated protein 2)
- RPAP3 (RNA polymerase II associated protein 3)
- RPL34 (ribosomal protein L34)
- RPS27A (ribosomal protein S27a)

Gene list: Cyclosporin A_SW1417
Cyclosporin A perturbation in SW1417 cell line (Tahoe Therapeutics)
